Gene list: CPC006 MDST8 6H-importazole-60.0
Species: Homo sapiens
Database: Enrichr library LINCS L1000 Chem Pert
Set type: genes differentially expressed after treatment with a drug or compound
Resource: https://clue.io/

Up-regulated or higher (101):
- ADCY9 (adenylate cyclase 9)
- ADH5 (alcohol dehydrogenase 5 (class III), chi polypeptide)
- AFF1 (ALF transcription elongation factor 1)
- AKR1C1 (aldo-keto reductase family 1 member C1)
- AKT3 (AKT serine/threonine kinase 3)
- ALG8 (ALG8 alpha-1,3-glucosyltransferase)
- ALOX5AP (arachidonate 5-lipoxygenase activating protein)
- AP1S1 (adaptor related protein complex 1 subunit sigma 1)
- AP3S2 (adaptor related protein complex 3 subunit sigma 2)
- ARID1A (AT-rich interaction domain 1A)
- ARL3 (ARF like GTPase 3)
- ASRGL1 (asparaginase and isoaspartyl peptidase 1)
- ASS1 (argininosuccinate synthase 1)
- ATP2A3 (ATPase sarcoplasmic/endoplasmic reticulum Ca2+ transporting 3)
- ATP2C2 (ATPase secretory pathway Ca2+ transporting 2)
- ATP5MG (ATP synthase membrane subunit g)
- ATRX (ATRX chromatin remodeler)
- BAHD1 (bromo adjacent homology domain containing 1)
- BCKDK (branched chain keto acid dehydrogenase kinase)
- BCL10 (BCL10 immune signaling adaptor)
- BRD3OS (BRD3 opposite strand)
- C5 (complement C5)
- CACNA1I (calcium voltage-gated channel subunit alpha1 I)
- CALM1 (calmodulin 1)
- CAPN1 (calpain 1)
- CCDC25 (coiled-coil domain containing 25)
- CCKBR (cholecystokinin B receptor)
- CD33 (CD33 molecule)
- CDC14A (cell division cycle 14A)
- CDC45 (cell division cycle 45)
- CDK10 (cyclin dependent kinase 10)
- CEP76 (centrosomal protein 76)
- CHKB (choline kinase beta)
- CHMP6 (charged multivesicular body protein 6)
- CLEC4A (C-type lectin domain family 4 member A)
- CMKLR1 (chemerin chemokine-like receptor 1)
- DCSTAMP (dendrocyte expressed seven transmembrane protein)
- DECR2 (2,4-dienoyl-CoA reductase 2)
- DHX9 (DExH-box helicase 9)
- DICER1 (dicer 1, ribonuclease III)
- DNAJC6 (DnaJ heat shock protein family (Hsp40) member C6)
- ECEL1 (endothelin converting enzyme like 1)
- EPHA3 (EPH receptor A3)
- EPHB2 (EPH receptor B2)
- ERG28 (ergosterol biosynthesis 28 homolog)
- FBXL12 (F-box and leucine rich repeat protein 12)
- FZD1 (frizzled class receptor 1)
- GABBR2 (gamma-aminobutyric acid type B receptor subunit 2)
- GABRA4 (gamma-aminobutyric acid type A receptor subunit alpha4)
- GABRP (gamma-aminobutyric acid type A receptor subunit pi)
- GFAP (glial fibrillary acidic protein)
- GLO1 (glyoxalase I)
- GPATCH1 (G-patch domain containing 1)
- HHLA1 (HHLA1 neighbor of OC90)
- HIGD2A (HIG1 hypoxia inducible domain family member 2A)
- HSP90B1 (heat shock protein 90 beta family member 1)
- HSPH1 (heat shock protein family H (Hsp110) member 1)
- IGHM (immunoglobulin heavy constant mu)
- IKZF1 (IKAROS family zinc finger 1)
- INSL6 (insulin like 6)
- ITGA7 (integrin subunit alpha 7)
- ITGBL1 (integrin subunit beta like 1)
- KDM4A (lysine demethylase 4A)
- KIF18B (kinesin family member 18B)
- KRT12 (keratin 12)
- LIG3 (DNA ligase 3)
- LOC145678
- MAP2K2 (mitogen-activated protein kinase kinase 2)
- MEIS3P1 (Meis homeobox 3 pseudogene 1)
- MELK (maternal embryonic leucine zipper kinase)
- MFSD1 (major facilitator superfamily domain containing 1)
- MIF (macrophage migration inhibitory factor)
- MNAT1 (MNAT1 component of CDK activating kinase)
- MPC2 (mitochondrial pyruvate carrier 2)
- MT1G (metallothionein 1G)
- MTMR7 (myotubularin related protein 7)
- NAV2 (neuron navigator 2)
- NBR1 (NBR1 autophagy cargo receptor)
- NCR3 (natural cytotoxicity triggering receptor 3)
- NEU2 (neuraminidase 2)
- NOS3 (nitric oxide synthase 3)
- NPHP4 (nephrocystin 4)
- NRXN2 (neurexin 2)
- P2RY14 (purinergic receptor P2Y14)
- P2RY2 (purinergic receptor P2Y2)
- PAGR1 (PAXIP1 associated glutamate rich protein 1)
- PCLAF (PCNA clamp associated factor)
- PDK3 (pyruvate dehydrogenase kinase 3)
- PITPNM1 (phosphatidylinositol transfer protein membrane associated 1)
- PKP3 (plakophilin 3)
- PMAIP1 (phorbol-12-myristate-13-acetate-induced protein 1)
- PTGDR (prostaglandin D2 receptor)
- PTK2B (protein tyrosine kinase 2 beta)
- RAD51C (RAD51 paralog C)
- RBCK1 (RANBP2-type and C3HC4-type zinc finger containing 1)
- REX1BD (required for excision 1-B domain containing)
- TAPBPL (TAP binding protein like)
- TSPAN3 (tetraspanin 3)
- UBE2C (ubiquitin conjugating enzyme E2 C)
- UBQLN2 (ubiquilin 2)
- XK (X-linked Kx blood group antigen, Kell and VPS13A binding protein)

Down-regulated or lower (98):
ABCC5, ABCE1, ACAA2, ACSF2, ACVRL1, ADAM28, AKIRIN2-AS1, AKR1A1, AMPD2, ANKRD10, ANO10, API5, APPBP2, AQP7, ARHGAP28, ARHGAP33, ARTN, ASGR2, ASPH, B4GALT7, BRAP, BRCA2, BRWD1, CACNB1, CAPNS1,
CBFB, CDC16, CDC42EP4, CDC6, CFAP68, CLINT1, CNTNAP2, COG7, COL10A1, COL4A3, COMMD8, COPE, COPZ1, CREB1, CSGALNACT2, CTDP1, CUL4B, CX3CR1, CYP3A43, DDX3X, EED, EHBP1, EID1, ENOPH1, F9,
FAM149B1, FBXO11, FOXD2, GYG2, H3C8, HBB, HEG1, HTR3A, IGF2R, IGFALS, IL4R, ILF3, IREB2, IRF1, ITIH4, JADE2, KCNA6, KIF14, KIF15, KLHDC8A, L1CAM, LIMCH1, LOC440434, MAMLD1, MBOAT7,
MYO10, NIPSNAP1, NUP62, PGM5, PHC1, PRLH, PUF60, PYGL, RLBP1, RRAGA, RUVBL1, SGF29, SKIC2, SNX6, ST6GAL1, STK38, STK39, TBP, TFEB, TMCO1, VAT1, WASHC5, XBP1
